Organism: Rattus norvegicus
Source: Enrichr library TG GATES 2020
Set type: genes differentially expressed in rat or human cells and tissues after a compound
Resource: https://toxico.nibiohn.go.jp/english/

Genes (164):
Poteml2, Fen1, Gpr19, Ccna2, Maged2, Kif22, Grem2, Cyp4v3, Spc25, Mdc1, Smc2, Kntc1, Adipor2, Cyp39a1, Cdc25b, Scd, Chd1l, Prc1, Il7r, Ppp1r15b, H2ax, Tacc3, Dut, Gcdh, LOC100910558,
Bkgd, Iqgap3, Cenpw, Sult2a2, Mga, Etv6, Zfhx3, Akr7a3, Btg2, Ccdc127, Cyfip2, Nr1i3, Acy3, Specc1l, Cdkn3, Nuf2, Psma7, Rad51b, Arid1a, Apln, Cenpt, Kif23, Bub1, Tbc1d31, Tcf19,
Ppp2r2a, Itgb3bp, Gnpda1, Pla1a, Rbl1, Cdca3, Knstrn, Pold2, Dnph1, Ube2c, Ect2, Rtn4, Sgsm3, P2rx5, Hmmr, Cenpq, Ccnb1, Birc5, Pclaf, Cacna1f, Ttk, Cdk1, Kif11, Clip2, Shcbp1,
Sptbn1, Pyroxd2, Nap1l3, Caprin1, Map4k4, Cks2, Tdp1, Itgae, Slx1b, Smc4, Ska1, Pnn, Casp1, Afp, Myo7a, Usp42, Saxo6, Gjd3, Racgap1, C2h4orf46, Tfec, Tceal1, Hnrnpa1, Parpbp, Glod5,
Odf2l, Dcakd, Cdkn2c, Kif20b, Ptk2b, Aspm, Cdca2, Trim59, Ccnb2, LOC100910660, Ahsp, Mki67, Gca, Osbpl3, Cyp51, Ezh2, Kif20a, Hacl2, Slc16a6, Rdx, Plk1, Spdl1, Tspan18, Dlgap5, Aurka,
GM4961, Rfc4, Esco2, Tmem79, Vrk1, LOC102549942, Spag9, Arl6, Cdca8, Sass6, Cenpe, Sall1, Emc9, Rtel1, Pbk, Ccnf, Aurkb, ZFP750, Tk1, Reep6, Kifc1, Als2cl, Arhgap11a, Tubb6, Nusap1,
Mnd1, Cenpf, Ube2t, Top2a, Depdc1, Nudcd2, Hyou1, Gfra1, Tyms, Mad2l1, Spc24, H1f10, Tnfaip8l3, Dck

Gene set: 24hr sulpiride
